Gene list: RHD
Species: Homo sapiens
Database: Harmonizome dataset LINCS L1000 CMAP CRISPR Knockout Consensus Signatures
Description: Rh blood group, D antigen. The Rh blood group system is the second most clinically significant of the blood groups, second only to ABO. It is also the most polymorphic of the blood groups, with variations due to deletions, gene conversions, and missense mutations. The Rh blood group includes this gene, which encodes the RhD protein, and a second gene that encodes both the RhC and RhE antigens on a single polypeptide. The two genes, and a third unrelated gene, are found in a cluster on chromosome 1. The classification of Rh-positive and Rh-negative individuals is determined by the presence or absence of the highly immunogenic RhD protein on the surface of erythrocytes. Multiple transcript variants encoding different isoforms have been found for this gene. [provided by RefSeq, Jul 2008] (NCBI Entrez Gene Database, 6007)
Link: https://ncbi.nlm.nih.gov/gene/6007
Set type: gene perturbation
Association: gene-gene associations by differential expression of gene A following perturbation of gene B
Measurement: gene expression by L1000 assay

Increased expression (250):
PTK2 USP7 MECOM SCD DACH1 LAMP5 ASCL1 CXCL14 BEX1 PSIP1 ZDHHC6 LGR5 CIT AUTS2 SERPINF1 RGS5 HNRNPA3 ITM2C HMGB2 DDHD2 PCSK1 IL17RB ACSL5 MYO5C CD99
KLHL23 MYH11 SDC2 DHFR SEPTIN10 RAD21 PBK ENC1 AGR2 KHDRBS3 HMGB1 EPCAM SRSF1 MAP2K6 FASN RPS6KA5 SNAP25 CPE MBL2 PTPRN2 GINS2 GPM6A INSM1 AGPAT5 PLK1
SYBU PLAT HMGB3 SPINK1 CEACAM5 NAE1 TARDBP SNX7 FABP1 POLE2 ATAD2 PLN SPON1 SPC25 SRP9 CLCA1 OLFM1 SQLE CALD1 NR2F1 MAP7 EMP2 COL1A2 AGAP1 PEG3
DUT GPM6B INSIG1 ARPP19 MGP THAP12 CACNA2D2 NFASC SPATS2L CDH11 ANOS1 SPIN1 GRIA2 ADAM28 TFF3 PPP2R5C AEBP1 EXPH5 SPA17 AP1S2 RAD51AP1 OIP5 TMEM176A GLO1 S100B
METTL5 FZD5 DCK CALML4 KIF14 NFATC3 ANP32E CCNA2 CBX1 CRY1 IPO5 ASRGL1 GPR88 COLEC12 MATN2 SDHAF3 TFDP1 ATP1A2 PTGIS DLK1 UGT2B17 DEK GPC3 DPYSL3 PPP1CC
BARD1 KIF20A NUSAP1 ASF1B ANP32B CDC45 SMARCA1 ADGRF5 RBBP4 UBR5 ACAT2 MEN1 TJP2 SERPINA5 FOXF1 SYNJ2BP TMT1A EXOC5 TMEM204 MRPL13 HS3ST1 PLA2G2A SERINC5 TSPAN7 SCGN
SRSF7 SV2C ACTA2 SKP2 PKP2 MERTK UBE2N SNCAIP CHGA DBF4 GASK1B RPS4Y1 GPR37 FBXO5 ASPN PNN TPPP3 GSTO1 SLC26A2 FRZB LUC7L3 PODXL HACD3 YEATS4 SRSF6
TRPS1 TRMT5 PDLIM3 CCL14 IFITM1 EIF3E SEMA6A VIL1 PTGES3 HEY1 ATP2C2 SYT1 COL2A1 RCN2 PTCH1 TMEM176B SCD5 CLEC2B NDP NR2F6 FAR2 SPAG5 ARHGDIB CEP43 BZW1
CARMIL1 RGS10 FTO CYC1 AKR7A2 NSD2 CAPRIN1 HNRNPR PCP4 HOXB6 PLP1 CEACAM1 DOCK4 RBBP7 MFHAS1 ADGRA3 HNRNPA2B1 GIMAP6 PIMREG PRKDC NEIL3 CRLF1 SH3BP4 TDP2 CHGB
AP5M1 HLA-DQA1 SLIT2 FAM120A DPYSL2 LDLRAD4 CDS1 ZC3HAV1 COMMD10 HMGN5 CCR1 MPPED2 RUFY3 DLGAP5 ANP32A PSAT1 RAPGEF5 MTUS1 TXNIP NPM1 CPB1 LGR4 TPSAB1 PLXNA2 MCF2L

Decreased expression (249):
GLOD4, S100A9, S100A8, CRYAB, KYNU, JMJD6, DNAJA3, SERPINB2, KRT14, KRT7, MT1X, FOSL2, DEFB1, S100A12, ALCAM, TPD52L1, KRT15, TACSTD2, MT1G, DUSP5, CSTA, PDZK1IP1, SLPI, RND3, AREG,
CLCA2, ATF3, MT1HL1, SLC1A1, TRIM16, CDKN1A, KCNJ16, S100A7, KRT17, LTF, TFPI2, DNAJB2, LBH, KRT5, ZNF185, MT1H, CD40, SGK1, MT2A, P3H2, SIK1, LCN2, HBD, RRAGD, ANXA1,
IFI27, CITED2, PLK2, MT1F, AQP3, GPX3, AKR1B10, CXCL13, IL1RN, NIBAN1, IER5, GPRC5A, TUFT1, IRS2, ZMAT3, CRISP3, PLBD1, MIR22HG, PPP1R15A, MMP7, GADD45A, NEU1, HMOX1, KRT6A, ATG101,
GPNMB, PTP4A1, CXCL8, GPR137B, CTSG, BIK, ELANE, KRT16, FXYD3, LY75, CA2, HSPA1A, STC2, SCPEP1, DNAJB1, MAGEA3, ACADVL, EPHA2, CCL5, PDGFC, TARP, TNIP1, GSTP1, KLK11, KLF11,
CCN3, KRT13, BIRC3, PKP1, KRT6B, TFPI, RRAGC, APOL1, TCN1, TMEM45A, CXCL6, SLC2A1, ZC3H12A, GABARAPL1, PLXNB2, PSAP, PDE8B, LGALS3BP, CD74, VEGFC, MVP, JCHAIN, BICC1, CST7, RHCG,
MITF, INPP4B, SPRR1B, TRIP6, GRN, BLVRB, PSMB9, PACSIN2, TNNC1, ITGA3, RBM47, ABHD4, ACP3, KRT23, CXCL5, TAX1BP3, DDX21, HSPB8, G6PD, TUBA4A, RHOD, PFKP, CAV2, CLIC3, SDC4,
DEFA4, IKBKE, SPRR3, PPIF, MT1M, CTSD, CMAHP, RHOF, KLK10, TGFA, LYPD3, FTH1, PLAUR, MGLL, ARMCX6, PI3, ATP6V0B, TAP1, KRT8, ELOVL1, GJA1, CDH13, UROD, VCL, BTF3P11,
MRM3, ARNT2, CA12, IFIT3, ENAH, WDR13, CDA, C5AR1, CLTB, LAMB3, TFAP2C, GARRE1, RELB, BEX4, NXN, TNFSF10, MME, CRCT1, ZBED2, IL15, MT1E, SPRR1A, IGLL1, YPEL5, TRIM29,
VNN1, TMED3, ALDH3B1, ZYX, NLRP2, RUNX3, TNFSF13, TSPO, EIF5A, G0S2, ZSWIM8, CEBPB, S100A11, PPP1R3C, NAGK, CXCL10, ADM, SPRR2B, SCEL, MBOAT2, PTHLH, RIPK2, HLA-DRB1, PRG2, ZNF281,
MAGEA4, ENO3, PRSS21, ADGRE5, NPC2, FOSB, MFSD1, MAP1LC3B, TNFAIP8, UBE2L6, EMC3, LY6D, SMG7, CTSA, CRK, NT5E, FOLR1, TMEM147, DSG3, GALNT14, CD38, CKM, PTGER4, ECM1
